IRF2BP2
Homo sapiens, Harmonizome dataset CM4AI KOLF21J CRISPRi Gene Perturbation Atlas

interferon regulatory factor 2 binding protein 2. This gene encodes an interferon regulatory factor-2 (IRF2) binding protein that interacts with the C-terminal transcriptional repression domain of IRF2. Alternative splicing results in multiple transcript variants encoding distinct isoforms. [provided by RefSeq, Jul 2008] (NCBI Entrez Gene Database, 359948)

Set type: gene perturbation
Association: gene-gene perturbation associations by differential expression of gene A following perturbation of gene B
Measurement: gene expression by RNA-seq

Increased expression (241):
PON2, PBOV1, GPR26, SPINT3, TRIM73, EDDM3A, TMEM217, LCN12, RLN3, SPDYE11, TNFSF18, CIITA, SSTR3, MBLAC1, HES7, NCF1, CLEC19A, APLN, GJB5, LMO1, PAX8, GABRA6, PNOC, ATOH1, TMC3,
SLX1A, TTC36, C22orf23, CLCNKB, GRAP2, SNTN, TRPM1, OR14A16, CLPSL1, GREM1, SSX1, LPO, TPPP, PRDM1, ZNF804B, SLC10A5, PTH2, LEP, PRSS21, GPD1, C5orf46, FGF10, NDST4, COXFA4L2, ZNF726,
AVPR1A, TBC1D3L, APOBEC3H, GCSAM, GATA2, PXDC1, WNT9B, NPIPB8, GIPC3, EIF2S3B, SQOR, SPMAP2L, CIMIP7, EXOC1L, AGA-DT, CTXND1, SERTM2, H3C11, ODAPH, CABCOCO1, OR10AG1, C9, SBSN, CFHR4, GJA9,
SLC6A18, CD5, LURAP1L, PDE6A, CARD18, TREM1, PGAM4, LOX, NTRK1, SLC22A10, CCR3, EXOC3L4, MYOT, GZMM, IAPP, HPR, ESM1, PRB2, SLFN14, MUC6, EXTL1, CPA4, CPA3, APOC2, GJC2,
CLEC4D, PLA2G5, C2CD4B, RASGRP3, NIPAL4, TPSB2, F2RL2, KLHL6, KCNS1, ANKRD63, LY6G6C, TAS2R50, GOLGA8T, TMEM61, HPX, VWA3A, CNR2, SERPINB3, FGR, RIPPLY2, ANKRD55, POU4F1, AKR7A3, GCGR, HMGB4,
ASTL, SERPINB8, KLK2, VWA3B, DNTT, ISL1, EGR2, GPRC6A, FBXL22, ESPNL, ZNF843, MYADML2, APP, BTNL3, ART1, OR52N2, TBC1D21, RPA4, RSAD2, GNG8, CCDC154, CROCC2, ADIRF, TECRL, POU3F2,
TMIGD3, PMP2, OR56A4, FOSB, ZNF534, HSPB9, POTEF, SHOX2, ZMYND15, ITGAM, POTEJ, KRT17, KIF12, HIF3A, BLM, SPDYA, VSIG1, DHRS12, RPL15, DNAJC28, PRDX1, DYNC2LI1, NAIF1, CSE1L, TPGS1,
ARHGAP15, PRKD1, DENND1B, PIK3R2, FOXJ1, SMTNL1, IGSF22, LTC4S, C17orf114, IFIH1, TTLL10, UFSP1, SLC16A11, VIPAS39, NIPSNAP3B, TP53INP2, PTCH2, SULT1A1, MOSMO, ABL2, TOR2A, ACMSD, TYW1, PSMB5, GPANK1,
FNTB, ADGRE2, MRPS7, KPNA4, HACL2, EMC6, ACTG1, DCAF11, BMP2K, CDC45, C9orf78, EXOC4, RELT, ARMC10, NCDN, EEF2K, ERCC3, DEXI, RPL17, ZNRF3, CD200R1L, PTMA, LYSMD3, SESN2, BRD7,
ANO4, ATP6AP2, HTRA2, DRAM2, EIF3H, BASP1, UBE2I, DRC10, TAGLN3, ATP2B4, RNASEH2A, PCNT, GGT7, SLC39A3, TAOK1, BPNT1

Decreased expression (123):
- RAB27B (RAB27B, member RAS oncogene family)
- SLC41A2 (solute carrier family 41 member 2)
- RILPL2 (Rab interacting lysosomal protein like 2)
- C5orf58 (chromosome 5 open reading frame 58)
- FTCD (formimidoyltransferase cyclodeaminase)
- CD79B (CD79b molecule)
- PPFIA4 (PPFI scaffold protein A4)
- TMEM17 (transmembrane protein 17)
- C16orf86 (chromosome 16 open reading frame 86)
- SRGAP3 (SLIT-ROBO Rho GTPase activating protein 3)
- FMO5 (flavin containing dimethylaniline monoxygenase 5)
- TMEM82 (transmembrane protein 82)
- MFSD6L (major facilitator superfamily domain containing 6 like)
- FAAP24 (FA core complex associated protein 24)
- SMIM24 (small integral membrane protein 24)
- KRABD3 (KRAB domain containing 3)
- EI24 (EI24 autophagy associated transmembrane protein)
- CHRNB3 (cholinergic receptor nicotinic beta 3 subunit)
- CHD5 (chromodomain helicase DNA binding protein 5)
- GAD1 (glutamate decarboxylase 1)
- SHISA3 (shisa family member 3)
- NOTCH2NLB (notch 2 N-terminal like B)
- KCTD4 (potassium channel tetramerization domain containing 4)
- HAS1 (hyaluronan synthase 1)
- WDR72 (WD repeat domain 72)
- ATOH7 (atonal bHLH transcription factor 7)
- GMNC (geminin coiled-coil domain containing)
- CFAP141 (cilia and flagella associated protein 141)
- TMOD4 (tropomodulin 4)
- ABHD15 (abhydrolase domain containing 15)
- PIWIL1 (piwi like RNA-mediated gene silencing 1)
- ZSWIM3 (zinc finger SWIM-type containing 3)
- AKAP3 (A-kinase anchoring protein 3)
- UPK3A (uroplakin 3A)
- FAM167B (family with sequence similarity 167 member B)
- ZEB2 (zinc finger E-box binding homeobox 2)
- SFXN3 (sideroflexin 3)
- PDCL2 (phosducin like 2)
- LYG1 (lysozyme g1)
- MUC16 (mucin 16, cell surface associated)
- OR2F1 (olfactory receptor family 2 subfamily F member 1)
- ABLIM3 (actin binding LIM protein family member 3)
- GRIN3A (glutamate ionotropic receptor NMDA type subunit 3A)
- TMEM255A (transmembrane protein 255A)
- FAM163A (family with sequence similarity 163 member A)
- PSKH2 (protein serine kinase H2)
- CLUL1 (clusterin like 1)
- CTSO (cathepsin O)
- SLC17A6 (solute carrier family 17 member 6)
- SOSTDC1 (sclerostin domain containing 1)
- TSLP (thymic stromal lymphopoietin)
- ADCY2 (adenylate cyclase 2)
- TCEAL8 (transcription elongation factor A like 8)
- ZMAT1 (zinc finger matrin-type 1)
- NFKBID (NFKB inhibitor delta)
- MIA3 (MIA SH3 domain ER export factor 3)
- RNGTT (RNA guanylyltransferase and 5'-phosphatase)
- CFAP300 (cilia and flagella associated protein 300)
- PCLAF (PCNA clamp associated factor)
- MAST3 (microtubule associated serine/threonine kinase 3)
- DDX31 (DEAD-box helicase 31)
- ZNF563 (zinc finger protein 563)
- EXOSC2 (exosome component 2)
- MAT2B (methionine adenosyltransferase 2 non-catalytic beta subunit)
- MMP16 (matrix metallopeptidase 16)
- TIFA (TRAF interacting protein with forkhead associated domain)
- NCF2 (neutrophil cytosolic factor 2)
- TSLIG3C (tRNA splicing ligase complex subunit 3C)
- COL6A3 (collagen type VI alpha 3 chain)
- CNR1 (cannabinoid receptor 1)
- TSR2 (TSR2 ribosome maturation factor)
- EML4 (EMAP like 4)
- MTIF3 (mitochondrial translational initiation factor 3)
- CCDC85A (coiled-coil domain containing 85A)
- ELOB (elongin B)
- UNC45A (unc-45 myosin chaperone A)
- WDR27 (WD repeat domain 27)
- HAL (histidine ammonia-lyase)
- SRD5A1 (steroid 5 alpha-reductase 1)
- MAP4K1 (mitogen-activated protein kinase kinase kinase kinase 1)
- NRK (Nik related kinase)
- ZNF730 (zinc finger protein 730)
- ZBTB26 (zinc finger and BTB domain containing 26)
- ADH4 (alcohol dehydrogenase 4 (class II), pi polypeptide)
- BBS12 (Bardet-Biedl syndrome 12)
- ZNF346 (zinc finger protein 346)
- HP1BP3 (heterochromatin protein 1 binding protein 3)
- MAP3K3 (mitogen-activated protein kinase kinase kinase 3)
- SF3A3 (splicing factor 3a subunit 3)
- RAC2 (Rac family small GTPase 2)
- KCNK13 (potassium two pore domain channel subfamily K member 13)
- MAPK6 (mitogen-activated protein kinase 6)
- CAPZA1 (capping actin protein of muscle Z-line subunit alpha 1)
- SMG8 (SMG8 nonsense mediated mRNA decay factor)
- HSH2D (hematopoietic SH2 domain containing)
- MOB1B (MOB kinase activator 1B)
- STX4 (syntaxin 4)
- FAF1 (Fas associated factor 1)
- IL12RB2 (interleukin 12 receptor subunit beta 2)
- CHD9NB (CHD9 neighbor)
- ABCC6 (ATP binding cassette subfamily C member 6)
- MITD1 (microtubule interacting and trafficking domain containing 1)
- DSE (dermatan sulfate epimerase)
- UGCG (UDP-glucose ceramide glucosyltransferase)
- FECH (ferrochelatase)
- IRF2BP2 (interferon regulatory factor 2 binding protein 2)
- TRMT10A (tRNA methyltransferase 10A)
- ITGA4 (integrin subunit alpha 4)
- IRS4 (insulin receptor substrate 4)
- ZNF418 (zinc finger protein 418)
- UBAP2 (ubiquitin associated protein 2)
- RAB8A (RAB8A, member RAS oncogene family)
- DUOX1 (dual oxidase 1)
- PNCK (pregnancy up-regulated nonubiquitous CaM kinase)
- PANX2 (pannexin 2)
- YIPF5 (Yip1 domain family member 5)
- ATF6B (activating transcription factor 6 beta)
- CPLX2 (complexin 2)
- GGH (gamma-glutamyl hydrolase)
- HS1BP3 (HCLS1 binding protein 3)
- TBPL1 (TATA-box binding protein like 1)
- ERCC5 (ERCC excision repair 5, endonuclease)
- KCNQ1 (potassium voltage-gated channel subfamily Q member 1)
